# CPC019 A549 24H-BRD-K44136596-10.0

Organism: Homo sapiens
Source: Enrichr library LINCS L1000 Chem Pert
Set type: genes differentially expressed after treatment with a drug or compound
Resource: https://clue.io/

Up-regulated or higher (97):
- NPBWR2 (neuropeptides B and W receptor 2)
- BTF3P11 (basic transcription factor 3 pseudogene 11)
- MNAT1 (MNAT1 component of CDK activating kinase)
- HBS1L (HBS1 like translational GTPase)
- COTL1 (coactosin like F-actin binding protein 1)
- MRM1 (mitochondrial rRNA methyltransferase 1)
- ELK4 (ETS transcription factor ELK4)
- ANKRD12 (ankyrin repeat domain 12)
- CNOT6 (CCR4-NOT transcription complex subunit 6)
- XK (X-linked Kx blood group antigen, Kell and VPS13A binding protein)
- AKAP17A (A-kinase anchoring protein 17A)
- DBP (D-box binding PAR bZIP transcription factor)
- INPP1 (inositol polyphosphate-1-phosphatase)
- CASKIN2 (CASK interacting protein 2)
- ST3GAL6 (ST3 beta-galactoside alpha-2,3-sialyltransferase 6)
- STMN1 (stathmin 1)
- UBR7 (ubiquitin protein ligase E3 component n-recognin 7)
- AGO2 (argonaute RISC catalytic component 2)
- PRKX (protein kinase cAMP-dependent X-linked catalytic subunit)
- POLD4 (DNA polymerase delta 4, accessory subunit)
- ETF1 (eukaryotic translation termination factor 1)
- EPN2 (epsin 2)
- RARB (retinoic acid receptor beta)
- BBIP1 (BBSome interacting protein 1)
- NSUN6 (NOP2/Sun RNA methyltransferase 6)
- EP300 (EP300 lysine acetyltransferase)
- GDI2 (GDP dissociation inhibitor 2)
- KDM4B (lysine demethylase 4B)
- PNLIPRP2 (pancreatic lipase related protein 2 (gene/pseudogene))
- BCR (BCR activator of RhoGEF and GTPase)
- ATAD2 (ATPase family AAA domain containing 2)
- PMP22 (peripheral myelin protein 22)
- XPNPEP2 (X-prolyl aminopeptidase 2)
- ATF5 (activating transcription factor 5)
- NPC1 (NPC intracellular cholesterol transporter 1)
- ARHGEF18 (Rho/Rac guanine nucleotide exchange factor 18)
- ALOX5AP (arachidonate 5-lipoxygenase activating protein)
- NPAS1 (neuronal PAS domain protein 1)
- HNRNPH2 (heterogeneous nuclear ribonucleoprotein H2)
- REEP4 (receptor accessory protein 4)
- NPEPL1 (aminopeptidase like 1)
- IL15 (interleukin 15)
- HUNK (hormonally up-regulated Neu-associated kinase)
- GNAT1 (G protein subunit alpha transducin 1)
- ABR (ABR activator of RhoGEF and GTPase)
- MTCL1 (microtubule crosslinking factor 1)
- ASRGL1 (asparaginase and isoaspartyl peptidase 1)
- DNMT3L (DNA methyltransferase 3 like)
- ARHGAP33 (Rho GTPase activating protein 33)
- PRAF2 (PRA1 domain family member 2)
- DYNLT3 (dynein light chain Tctex-type 3)
- GAR1 (GAR1 ribonucleoprotein)
- TICAM1 (TIR domain containing adaptor molecule 1)
- CD81 (CD81 molecule)
- ATP2B1 (ATPase plasma membrane Ca2+ transporting 1)
- ATP6V0A2 (ATPase H+ transporting V0 subunit a2)
- EYA2 (EYA transcriptional coactivator and phosphatase 2)
- CLN3 (CLN3 lysosomal/endosomal transmembrane protein, battenin)
- MLEC (malectin)
- ALDOB (aldolase, fructose-bisphosphate B)
- ACAN (aggrecan)
- PKP3 (plakophilin 3)
- CEND1 (cell cycle exit and neuronal differentiation 1)
- PREPL (prolyl endopeptidase like)
- EAF2 (ELL associated factor 2)
- ADM (adrenomedullin)
- ALG12 (ALG12 alpha-1,6-mannosyltransferase)
- C2CD5 (C2 calcium dependent domain containing 5)
- ITGB3 (integrin subunit beta 3)
- MICALL1 (MICAL like 1)
- COPS7B (COP9 signalosome subunit 7B)
- COPS8 (COP9 signalosome subunit 8)
- TBC1D1 (TBC1 domain family member 1)
- CROCC (ciliary rootlet coiled-coil, rootletin)
- ADGRE5 (adhesion G protein-coupled receptor E5)
- CRIPT (CXXC repeat containing interactor of PDZ3 domain)
- RREB1 (ras responsive element binding protein 1)
- UBE3C (ubiquitin protein ligase E3C)
- IL22RA1 (interleukin 22 receptor subunit alpha 1)
- KLHL9 (kelch like family member 9)
- EPS8 (EGFR pathway substrate 8, signaling adaptor)
- CLCNKB (chloride voltage-gated channel Kb)
- BACE2 (beta-secretase 2)
- PTMA (prothymosin alpha)
- CHEK1 (checkpoint kinase 1)
- FBXO9 (F-box protein 9)
- NR2F6 (nuclear receptor subfamily 2 group F member 6)
- HTR2C (5-hydroxytryptamine receptor 2C)
- KLHL26 (kelch like family member 26)
- CCDC144A (coiled-coil domain containing 144A)
- BMAL1 (basic helix-loop-helix ARNT like 1)
- AFF1 (ALF transcription elongation factor 1)
- PHKA1 (phosphorylase kinase regulatory subunit alpha 1)
- USP15 (ubiquitin specific peptidase 15)
- CORIN (corin, serine peptidase)
- NALF2 (NALCN channel auxiliary factor 2)
- TM4SF1 (transmembrane 4 L six family member 1)

Down-regulated or lower (46):
- ABCC3 (ATP binding cassette subfamily C member 3)
- ACSBG1 (acyl-CoA synthetase bubblegum family member 1)
- ADCY2 (adenylate cyclase 2)
- AHNAK (AHNAK nucleoprotein)
- ALPL (alkaline phosphatase, biomineralization associated)
- AMDHD2 (amidohydrolase domain containing 2)
- ANGPT2 (angiopoietin 2)
- ARHGAP35 (Rho GTPase activating protein 35)
- ARMC9 (armadillo repeat containing 9)
- ART3 (ADP-ribosyltransferase 3 (inactive))
- ASXL2 (ASXL transcriptional regulator 2)
- ATP2B2 (ATPase plasma membrane Ca2+ transporting 2)
- ATP8B2 (ATPase phospholipid transporting 8B2)
- BABAM2 (BRISC and BRCA1 A complex member 2)
- BGN (biglycan)
- BNIP3 (BCL2 interacting protein 3)
- BRF2 (BRF2 general transcription factor IIIB subunit)
- BTBD7 (BTB domain containing 7)
- CACNA1A (calcium voltage-gated channel subunit alpha1 A)
- CD86 (CD86 molecule)
- CD8A (CD8 subunit alpha)
- CDK10 (cyclin dependent kinase 10)
- CEP57 (centrosomal protein 57)
- CETN2 (centrin 2)
- DNAJC22 (DnaJ heat shock protein family (Hsp40) member C22)
- ECEL1 (endothelin converting enzyme like 1)
- EEF1D (eukaryotic translation elongation factor 1 delta)
- FBLN2 (fibulin 2)
- FOXM1 (forkhead box M1)
- FZD1 (frizzled class receptor 1)
- GPR88 (G protein-coupled receptor 88)
- HIC2 (HIC ZBTB transcriptional repressor 2)
- IFRD1 (interferon related developmental regulator 1)
- ISYNA1 (inositol-3-phosphate synthase 1)
- KCTD5 (potassium channel tetramerization domain containing 5)
- KRT19P2 (keratin 19 pseudogene 2)
- OXCT1 (3-oxoacid CoA-transferase 1)
- PAPPA2 (pappalysin 2)
- PLEKHH3 (pleckstrin homology, MyTH4 and FERM domain containing H3)
- RC3H2 (ring finger and CCCH-type domains 2)
- SLC35F2 (solute carrier family 35 member F2)
- STAMBP (STAM binding protein)
- TDRD3 (tudor domain containing 3)
- TMEM258 (transmembrane protein 258)
- TRIM38 (tripartite motif containing 38)
- USP6NL (USP6 N-terminal like)
